Sildenafil-14.6 mg/kg in Saline-Rat-Liver-1d
Rattus norvegicus, Enrichr library DrugMatrix

Set type: genes differentially expressed in rat or human cells and tissues after a compound
Resource: https://ntp.niehs.nih.gov/drugmatrix/

Up-regulated or higher (304):
A2m Abca8a Abcb11 Abcc2 Abhd14b Acaa2 Acad8 Acadm Acadvl Acsl4 Acyp1 Adh1c Adi1 Adprs Agxt2 Ahcy Aif1 Akr1d1 Alad Alcam Ammecr1l Anpep Aox1 Apcs Apoa2
Apoa5 Araf Asgr1 Atp5f1d Atp5mc1 Atp5mc3 Atp5pb Atp6ap2 Atp9b Baat Banf1 Bri3 Bsg Bzw1 C1qa C4bpa C5h1orf210 Ca3 Capn15 Cd14 Cd63 Cdc42 Cdc50a Cdh1 Cept1
Chd4 Cisd1 Clic2 Cmpk1 Cnppd1 Col18a1 Copb2 Cops4 Cp Cpt1a Creg1 Crym Csad Csde1 Cstb Ctsc Cul3 Cuta Cxxc5 Cyb5a Cyp2c11 Cyp2c6 Cyp2e1 Dcxr Ddc
Ddx6 Degs1 Dennd5a Dhtkd1 Dnajb9 Dpys Dram2 Egfr Eif2b4 Eif4a1 Emc3 Enpp2 Ephx1 Erlin1 Etf1 Ethe1 F5 Fabp7 Fam98a Farsb Fcna Fkbp1a Fmo1 Fmo5 Fndc3a
Ftcd Fth1 Furin Gamt Gc Gda Gdi2 Gjb1 Glmp Glod5 Glyatl2 Gne Gnmt Golga7 Grhpr Grpel1 Gstt1 Gstt3 Hacl1 Hao2 Helz2 Herpud1 Hp Hprt1 Hsd17b2
HSD3B Hspa8 Htra1 Ibsp Icam1 Id3 Ikzf5 Il6st Itih3 Itih4 Itm2c Itpa Ivns1abp Jade1 Kgd4 Khk Kynu Lage3 Lamp1 Lamtor2 LOC679725 LOC682398 Lrp1 Lrp11 Macrod1
Macroh2a1 Maf Marchf6 Mat1a Mat2b Mbl1 Med1 Mgat1 Mgat3 Mgst1 Minpp1 Mmp2 Mpc1 Mpnd Mrfap1 Mrpl16 Mrpl9 Mrps5 Msmo1 Msrb1 Mtarc1 Myadm Naxe Ndufa5 Ndufb11
Ndufs7 Nedd8 Nipsnap1 Nipsnap3a Nit2 Nlgn2 Npc2 Nptxr Nr1i2 Nr3c1 Pacsin3 Pbld1 Pcca Pccb Pemt Pfdn1 Pfdn5 Pfkfb1 Pgam1 Pgrmc1 Pigr Pklr Plau Plbd2 Plg
Plpp3 Polr2c Popdc2 Ppa1 Ppp1ca Ppp1cb Ppp2r1b Prdx4 Proc Psmb7 Psme1 Psme4 Ptprj Puf60 Rarres2 Rbp1 Rdh11 RGD1564906 Rhog Rmnd5a Rnd2 Rnf128 Rnf19a Rpl10 Rpl12
Rpl18 Rpl39 Rpl6 Rps19 Rraga RT1-Da S100b Sar1b Sars1 Sc5d Scn4a Scp2 Sec11a Sec22b Sec31a Selenbp1 Selenow Serp1 Serpina10 Serpina3n Serpind1 Sert1 Sf3b2 Sft2d1 Shmt2
Slc22a1 Slc22a18 Slc2a2 Slc37a4 Slc38a3 Slc40a1 Slc66a3 Slc6a13 Smad5 Smim14 Snx3 Snx5 Sod1 Srsf11 Ssr2 Stac3 Stap2 Stat2 Stat3 Stt3b Sub1 Sult1e1 Tarbp2 Tmed7 Tmem14c
Tmt1a Tnf Tpp1 Tprg1l Tram1 Trappc1 Trappc13 Trim28 Trir Tspan12 Ttc1 Txn1 Tyrobp Ube2b Ubl3 Ubqln1 Ufsp2 Ugdh Urah Urod Usp5 Vps29 Wbp2 Wdr12 Xirp1
Yipf1 Yipf5 Zfand6 Zfp598

Down-regulated or lower (296):
Aadat, Aasdhppt, Abcc6, Acads, Acly, Acsl1, Acss2, Acta2, Adtrp, Auh, Agpat2, Agt, Akap4, Akr1c14, Alas2, Alb, Aldh3a2, Aldh6a1, Amfr, Anapc2, Ang, Apoa1, Apoc1, Apoe, Aqp5,
Arg1, Arhgef28, As3mt, Tat, Atp5f1a, Atp5f1c, Atp5mf, Avpr1a, Azgp1, Bach1, Btf3, Btg2, C2, C3, C4bpb, C5l1, C7h8orf82, C9, Cavin3, Cbs, Ccs, Ccz1, Cd302, Cdo1, CES5,
Cfi, Chpt1, Ciao2a, Clta, Clu, Cmbl, Cops9, Cox7b, Cpb2, Crot, Cycs, Cyp1a2, Cyp2a2, Cyp2c22, Cyp3a23-3a1, Cyp4f6, Cyp51, Decr1, Dgat2, Uox, Dstn, Ebp, Ebpl, Echdc2, Eci3,
Eef1b2, Eef1g, Eef2, Ehhadh, Ei24, Eif3h, Enpp3, Ephx2, Esd, Etfb, Fabp1, Fads1, Fahd2a, Fam162a, Fasn, Fbp1, Fbxo9, Fbxw5, Fcgrt, Fetub, Fgb, Fh, Fst, G0s2, G6pc1,
Gabarap, Gars1, Gbe1, Gck, Gclc, Gk, Glul, Gpalpp1, Gsta2, Gstm1, Gsta3, Gtf2h5, Hadh, Hnrnpk, Hsbp1, Hsd17b10, Hsd17b6, Hspa5, Hspe1, Insig2, Isca2, Kank1, Kdelr1, Kmo, Lactb2, Ldha,
Ldhal1, Lgals8, Lipc, LOC120102456, Ltap1, Mal2, Manf, Map2k5, Marveld1, Mdh2, Me1, Mrpl15, Mrpl27, Mrpl30, Mrps16, Mrps18b, Mrps35, Mtarc2, Napa, Ndfip1, Ndufa3, Ndufaf8, Ndufb5, Ndufb7, Ndufb8,
Ndufs2, Ndufv2, Nfe2l2, Ninj1, Nit1, Nnt, Nr1h3, Nrep, Nsdhl, Orm1, Os9, Otc, P4hb, Pabir1, Pacc1, Pah, Park7, Pcbp1, Pck1, Pdcd6, Pdia3, Pdia4, Pecr, Pex13, Pgap6,
Pgcka1, Pgk1, Pitpnb, Plbd1, Pmpca, Pmvk, Pnrc1, Pc, Pon1, Ppcs, Ppdpf, Ppp1r3c, Ppp2cb, Prdx1, Prdx2, Prelid1, Prodh2, Prph, Psma4, Psma5, Psmb2, Psmb4, Psmc2, Psmc4, Psmg1,
Ptpn11, Pts, Pttg1ip, Pxmp2, Rab38, Rab5if, Rack1, Rad23b, Rbm8a, Rcl1, Reep6, Retsat, RGD1309362, RGD1561181, RGD1565157, RGD1565889, Rida, Rnase4, Rnaset2, Rnf10, Rnf130, Rpl10a, Rpl21, Rpl23, Rpl29,
Rpl32, Rpl35a, Rps10, Rps11, Rps15, Rps17, Rps3a, Rps5, Rps6, Rps8, Rpsa, Samm50, Sdhb, Sdhd, Secisbp2l, Selenof, Selenoh, Selenop, Sephs2, Serpina11, Serpina3c, Serpina3m, Serping1, Shfl, Slc25a25,
Slc27a2, Smpdl3a, Snrpel1, Sod2, Sparc, Spcs3, Sqor, Srd5a1, Stard10, Stmn1, Stmp1, Suclg1, Sult1a1, Sult2a1, Sumo3, Swi5, Sypl1, Tfrc, Tgoln2, Tln2, Tm4sf4, Tm9sf2, Tmem135, Tmem150a, Tmem176a,
Tmem183a, Tmem205, Tmpo, Tnfaip1, Tpt1, Tsc22d1, Tsku, Tspan31, Tubb4b, Ugp2, Ugt2b15, Upb1, Uqcrh, Vdac3, Vmp1, Vtn, Wbp1l, Wfdc2, Ybx3, Zc3h15-ps3
